Screen: Cell-essential genes from a targeted transcription factor screen in MOLM-13
Species: Homo sapiens
Database: BioGRID ORCS
Description: this is not a genome-wide screen; the authors screened a targeted kinase domain library in AML versus non-AML cells
Cells: MOLM-13 (Acute Myeloid Leukemia Cell Line)
Setup: Timecourse, 12 Doublings
Phenotype: cell proliferation
Library: Human Kinase Domain-Focused CRISPR Knockout Library (CRISPRn, knockout, Cas9)
Format: Pool, negative selection
Genes scored: 479
Analysis: Log2 Fold Change (L2FC)
Hit criterion: Score.1 (CRISPR Score (CS)) < -1.5
Study: Tarumoto Y (2018), PMID 29526696

Hits (36):
- ATR (ATR checkpoint kinase): CRISPR Score (CS) -8.01
- CDK6 (cyclin dependent kinase 6): CRISPR Score (CS) -6.18
- CHEK1 (checkpoint kinase 1): CRISPR Score (CS) -6.14
- MTOR (mechanistic target of rapamycin kinase): CRISPR Score (CS) -5.62
- AURKB (aurora kinase B): CRISPR Score (CS) -5.52
- TRRAP (transformation/transcription domain associated protein): CRISPR Score (CS) -5.46
- PKMYT1 (protein kinase, membrane associated tyrosine/threonine 1): CRISPR Score (CS) -5
- PRP4K (pre-mRNA processing factor kinase PRP4K): CRISPR Score (CS) -4.94
- PLK1 (polo like kinase 1): CRISPR Score (CS) -4.87
- STK11 (serine/threonine kinase 11): CRISPR Score (CS) -4.73
- SIK3 (SIK family kinase 3): CRISPR Score (CS) -4.7
- CDK12 (cyclin dependent kinase 12): CRISPR Score (CS) -4.22
- CSNK1A1 (casein kinase 1 alpha 1): CRISPR Score (CS) -4.19
- WEE1 (WEE1 G2 checkpoint kinase): CRISPR Score (CS) -3.98
- CDK9 (cyclin dependent kinase 9): CRISPR Score (CS) -3.85
- AURKA (aurora kinase A): CRISPR Score (CS) -3.8
- RIOK1 (RIO kinase 1): CRISPR Score (CS) -3.75
- FLT3 (fms related receptor tyrosine kinase 3): CRISPR Score (CS) -3.73
- CDK7 (cyclin dependent kinase 7): CRISPR Score (CS) -3.66
- CDC7 (cell division cycle 7): CRISPR Score (CS) -3.53
- CDK1 (cyclin dependent kinase 1): CRISPR Score (CS) -3.44
- RIOK2 (RIO kinase 2): CRISPR Score (CS) -3.37
- TTK (TTK protein kinase): CRISPR Score (CS) -3.35
- WNK1 (WNK lysine deficient protein kinase 1): CRISPR Score (CS) -3.31
- BUB1 (BUB1 mitotic checkpoint serine/threonine kinase): CRISPR Score (CS) -2.97
- CSNK2A1 (casein kinase 2 alpha 1): CRISPR Score (CS) -2.79
- PLK4 (polo like kinase 4): CRISPR Score (CS) -2.62
- CDK13 (cyclin dependent kinase 13): CRISPR Score (CS) -2.44
- BUB1B (BUB1 mitotic checkpoint serine/threonine kinase B): CRISPR Score (CS) -2.29
- PIK3R4 (phosphoinositide-3-kinase regulatory subunit 4): CRISPR Score (CS) -2.15
- CDK11A (cyclin dependent kinase 11A): CRISPR Score (CS) -1.91
- STK35 (serine/threonine kinase 35): CRISPR Score (CS) -1.8
- PRKDC (protein kinase, DNA-activated, catalytic subunit): CRISPR Score (CS) -1.71
- TRPM7 (transient receptor potential cation channel subfamily M member 7): CRISPR Score (CS) -1.62
- CDK11B (cyclin dependent kinase 11B): CRISPR Score (CS) -1.61
- GAK (cyclin G associated kinase): CRISPR Score (CS) -1.56
